Set: BRD-K03063480_PF-477736_PC3_24_h_3.33_um
Species: Homo sapiens
Database: Harmonizome dataset LINCS L1000 CMAP Signatures of Differentially Expressed Genes for Small Molecules
Set type: small molecule perturbation
Association: gene-small molecule associations by differential expression of gene following small molecule perturbation
Measurement: gene expression by L1000 assay

Increased expression (79):
- 1060P11.3
- AARS1 (alanyl-tRNA synthetase 1)
- ABCC3 (ATP binding cassette subfamily C member 3)
- ADAMDEC1 (ADAM like decysin 1)
- AGR2 (anterior gradient 2, protein disulphide isomerase family member)
- AMIGO2 (adhesion molecule with Ig like domain 2)
- AREG (amphiregulin)
- ASNS (asparagine synthetase (glutamine-hydrolyzing))
- ASS1 (argininosuccinate synthase 1)
- ATF3 (activating transcription factor 3)
- ATF4 (activating transcription factor 4)
- BLVRB (biliverdin reductase B)
- C3 (complement C3)
- C6orf62 (chromosome 6 open reading frame 62)
- CBS (cystathionine beta-synthase)
- CCL20 (C-C motif chemokine ligand 20)
- CD163 (CD163 molecule)
- CD55 (CD55 molecule (Cromer blood group))
- CDKN1A (cyclin dependent kinase inhibitor 1A)
- CEACAM5 (CEA cell adhesion molecule 5)
- CEACAM6 (CEA cell adhesion molecule 6)
- CEBPB (CCAAT enhancer binding protein beta)
- CHAC1 (ChaC glutathione specific gamma-glutamylcyclotransferase 1)
- CHI3L1 (chitinase 3 like 1)
- CLIC5 (CLIC family member 5)
- CSGALNACT1 (chondroitin sulfate N-acetylgalactosaminyltransferase 1)
- CTH (cystathionine gamma-lyase)
- CXCL2 (C-X-C motif chemokine ligand 2)
- DDIT4 (DNA damage inducible transcript 4)
- DNAJA3 (DnaJ heat shock protein family (Hsp40) member A3)
- DNAJB9 (DnaJ heat shock protein family (Hsp40) member B9)
- EDEM1 (ER degradation enhancing alpha-mannosidase like protein 1)
- FCGBP (Fc gamma binding protein)
- FOXO1 (forkhead box O1)
- GDF15 (growth differentiation factor 15)
- GJA1 (gap junction protein alpha 1)
- GPRC5A (G protein-coupled receptor class C group 5 member A)
- H1-2 (H1.2 linker histone, cluster member)
- H2AC6 (H2A clustered histone 6)
- H2BC12 (H2B clustered histone 12)
- H2BC12L (H2B clustered histone 12 like)
- H2BC5 (H2B clustered histone 5)
- IARS2 (isoleucyl-tRNA synthetase 2, mitochondrial)
- IFITM1 (interferon induced transmembrane protein 1)
- INHBB (inhibin subunit beta B)
- ITGAV (integrin subunit alpha V)
- KRT81 (keratin 81)
- MUC4 (mucin 4, cell surface associated)
- NAT1 (N-acetyltransferase 1)
- NEAT1 (nuclear paraspeckle assembly transcript 1)
- NR4A2 (nuclear receptor subfamily 4 group A member 2)
- NTS (neurotensin)
- NUPR1 (nuclear protein 1, transcriptional regulator)
- PCK2 (phosphoenolpyruvate carboxykinase 2, mitochondrial)
- PHGDH (phosphoglycerate dehydrogenase)
- PMAIP1 (phorbol-12-myristate-13-acetate-induced protein 1)
- PSAT1 (phosphoserine aminotransferase 1)
- PTGS2 (prostaglandin-endoperoxide synthase 2)
- RAB9A (RAB9A, member RAS oncogene family)
- RNASE1 (ribonuclease A family member 1, pancreatic)
- S100A9 (S100 calcium binding protein A9)
- S100P (S100 calcium binding protein P)
- SCNN1A (sodium channel epithelial 1 subunit alpha)
- SELENOP (selenoprotein P)
- SIK1 (salt inducible kinase 1)
- SLC19A2 (solute carrier family 19 member 2)
- SLC25A6 (solute carrier family 25 member 6)
- SLC30A1 (solute carrier family 30 member 1)
- SLC38A1 (solute carrier family 38 member 1)
- SLC3A2 (solute carrier family 3 member 2)
- SLC7A11 (solute carrier family 7 member 11)
- SLC7A5 (solute carrier family 7 member 5)
- TCIM (transcriptional and immune response regulator)
- TOB1 (transducer of ERBB2, 1)
- TRIB3 (tribbles pseudokinase 3)
- TSC22D3 (TSC22 domain family member 3)
- USP6NL (USP6 N-terminal like)
- VEGFA (vascular endothelial growth factor A)
- XBP1 (X-box binding protein 1)

Decreased expression (35):
- MELK (maternal embryonic leucine zipper kinase)
- TENT5A (terminal nucleotidyltransferase 5A)
- PROM1 (prominin 1)
- CDC25A (cell division cycle 25A)
- REEP1 (receptor accessory protein 1)
- MGLL (monoglyceride lipase)
- RFC2 (replication factor C subunit 2)
- SLIT2 (slit guidance ligand 2)
- PBK (PDZ binding kinase)
- BNIP3 (BCL2 interacting protein 3)
- SRPX (sushi repeat containing protein X-linked)
- TUBA1A (tubulin alpha 1a)
- ADRB2 (adrenoceptor beta 2)
- KIF20A (kinesin family member 20A)
- PBX3 (PBX homeobox 3)
- SFRP1 (secreted frizzled related protein 1)
- VCAN (versican)
- TSPYL5 (TSPY like 5)
- CIT (citron rho-interacting serine/threonine kinase)
- SMURF2 (SMAD specific E3 ubiquitin protein ligase 2)
- MAOA (monoamine oxidase A)
- CCNF (cyclin F)
- ANP32E (acidic nuclear phosphoprotein 32 family member E)
- ADAMTS1 (ADAM metallopeptidase with thrombospondin type 1 motif 1)
- TGM2 (transglutaminase 2)
- EPB41L2 (erythrocyte membrane protein band 4.1 like 2)
- NFIB (nuclear factor I B)
- LDHB (lactate dehydrogenase B)
- SACS (sacsin molecular chaperone)
- SNX10 (sorting nexin 10)
- KRT5 (keratin 5)
- CCP110 (centriolar coiled-coil protein 110)
- KRT14 (keratin 14)
- PCOLCE2 (procollagen C-endopeptidase enhancer 2)
- HLA-DQA1 (major histocompatibility complex, class II, DQ alpha 1)
